KDR knockdown 96h A375
Homo sapiens, Enrichr library L1000 Kinase and GPCR Perturbations

Set type: genes differentially expressed after knockdown, knockout, mutation or overexpression of the named gene
Resource: https://clue.io/

Up-regulated or higher (300):
ADAMTSL2, PAFAH1B2, RRN3P1, VDR, GPR4, TRPC3, BOK, EFNA2, CCDC40, MAGEB3, TCF25, NAALADL1, MAL, EPM2A, TNNI3K, RS1, SMAD6, PTCH2, ZNF771, SMAD9, PPP1R13B, NPHP4, FCGR1A, PPP2R5A, S1PR5,
STX6, AMELX, LINC01587, PLSCR2, KLHL1, MYO15A, HAPLN2, BRF1, USP27X, FBXW10B, KRT19P2, AVPR2, KLHL20, TBX1, RBMXL2, GH1, OR3A1, GIPR, SLC5A12, PRKACG, SARDH, GNRHR, P2RX2, HTR1A, HNRNPA3P1,
PDGFB, ZFP2, PRDM8, PRDM12, PCDHB11, UBE3A, PIWIL2, SLC13A2, H2BC15, IGHV5-78, ECEL1, KRT84, WNT6, PCDHGA1, PPFIA4, MOS, HABP4, ZNF778, ZFP37, TEX13B, FASLG, CAMK2B, IFNA6, LAMA1, DBT,
DRD3, H6PD, GLP2R, USP34, ATP2B3, GARNL3, PCDHB1, RAP1GAP, JAK3, LATS1, H4C13, PPP1R37, SYNGR4, LDHAL6B, MTRF1L, KCNC1, ZNF224, GPR25, PCDHGC3, COL13A1, CLOCK, KCNJ14, FLJ13224, TTC38, KRT36,
TSC22D3, UBE2A, MYO7B, CCAR2, FLJ22184, PDZD7, KLK15, LOC257152, PCDHB17P, VPS53, LY6G6E, PBRM1, GNG13, CDK5R1, GPR50, DOCK5, PPP4R2, EPCAM, GUCY2D, CACNG2, OR2F1, H4C7, CRHR1, CDH8, GUCA1A,
MCF2, BRSK2, CSHL1, URB1, SERINC1, NR2E3, VENTXP1, PVT1, ZFR2, INSRR, SPACA1, PTGDR2, ASMT, SLC37A1, CHRNB2, H2BC3, PRO2964, LINC00588, TNN, CCDC22, SBF1, SUGP1, TAS2R7, C3orf18, CCDC85B,
PGP, LENEP, CHAT, SENP6, CSH2, AMH, CRACDL, GTPBP1, MED14, PRDM11, SLC18A3, SLITRK3, GPR157, TEX28, PGK2, HTR7, NEUROD2, PTPN1, DSCR4, PCDHGA11, LRRC40, MYT1, SOX18, MBL1P, HOXD9,
HCN4, IGSF9B, ITGB1, CDX4, DDR1-DT, MIP, IL17A, TCP10L, GH2, HES2, MTMR8, LOC100130354, SLC2A4, GFOD2, CHST5, CRYAA, SMG7-AS1, GEMIN7, TNP2, DTNB, AGAP2, KSR1, C5AR2, KCNK13, OR2H2,
CSH1, EMX1, KCNH6, GRID2, LINC01565, RPS2P45, MAP2K7, FUT9, NPBWR2, GRIK5, DGCR6L, TDRD1, CAMSAP2, NOP14-AS1, CNGB1, CHRNB4, SLC25A42, KIDINS220, TRIM23, NRG2, ZC3H7A, PLCH1, KCNE1, IL23A, FN3K,
ID2B, RXFP3, CCDC70, OMP, ABCD2, SCNN1D, IRGC, GRM1, PHAF1, SIGLEC8, KCND1, GHSR, WNT1, FGF3, RPL7, CXCR3, DOCK3, POU3F3, GPR173, C22orf31, CHRNA6, LRRC3, SOX1, FSHB, SHANK2,
HR44, TACR1, OR10C1, HDGFL3, AVPR1A, GUCY1B2, CRX, KIF26B, KLK13, HYDIN, FLJ20712, FGF18, ERC2-IT1, GPR135, ZP2, TNR, PRLR, F2RL3, HDAC6, MAU2, FOXB1, MAPK4, OPRK1, RNF34, KCNH4,
HOXB8, PDE4C, GRIA4, FOXP3, VIPR2, ADORA1, KCNAB3, CTAGE11P, SNTG2, ETV2, GJA5, PMFBP1, HMHB1, CHD5, FSCN2, EPHB1, SCN2B, ANKLE2, NR5A1, INSIG2, WRNIP1, PDIA2, KLF12, CYP2A7P1, CMKLR2

Down-regulated or lower (300):
AARSD1, ADAM20, ADAM22, ADAM23, ADAMTS6, AGFG1, AGK, AGO4, ALG3, ANAPC13, ANGEL1, ANXA7, APOL5, ARHGAP1, ART4, ASIC3, B4GALNT1, B4GALT2, B4GALT7, BACH1, BTRC, BUD31, C14ORF56, CABP5, CALU,
CCDC9, CCHCR1, CCKAR, CDK2, CEACAM3, CERNA1, CHERP, CHRM2, CIB2, CIITA, CISD1, CNNM2, CNOT1, CNTN6, COASY, COX10, CRYGB, CZIB, DAG1, DALRD3, DCTD, DDX28, DGUOK, DHX35, DIAPH2-AS1,
DIMT1, DPH2, DPY19L1P1, DTX2P1-UPK3BP1-PMS2P11, DUS4L, DVL2, ECH1, EEF1A1, EIF1, EML2, ENOX2, ENTREP3, EPOR, ERG28, ESRRA, EZH1, FADS1, FAM149B1, FAM66D, FGF16, FLAD1, FOXE3, FSTL4, GABRG3, GAL3ST4,
GALE, GIGYF2, GLRA2, GP6, GPR3, GRIK1, GRK2, GSN-AS1, GUCA1B, HDAC11, HDAC3, HEMK1, HLA-DOA, HMGXB3, HRH4, HROB, HS1BP3, HTR6, IFNA14, IFNA5, IFNA7, IKZF4, IL17RC, IL1RAPL2, IMPG2,
INHBC, IQSEC2, KANSL3, KCNA2, KCNC4, KCNQ3, KDM4A, KIAA0586, KIF1C, KIR2DL1, KIR2DS3, KIR2DS5, KLF8, KRT35, KRT38, KRTAP2-4, KRTAP5-9, KYAT1, LAMB4, LDAH, LIG3, LILRA6, LIMD1, LIMK1, LOC80054,
LPAR3, LPAR4, LPCAT3, LYPLA2P1, MAGEC3, MAP3K14, MASP1, MEN1, MLX, MMP20, MMP27, MPP3, MRPL49, MRPS16, MUC8, MUTYH, MVK, MYCBP, NAGA, NAGLU, NAV3, NCLN, NCR1, NDUFB3, NDUFB5,
NDUFS3, NEK9, NENF, NFKBIB, NHLH1, NIPSNAP1, NKIRAS2, NPAT, NT5M, NUP188, NUP214, NYX, OR1F1, OR5I1, OR6A2, OTUD7B, OXSM, P2RY1, PAK4, PAPOLB, PBX2, PCDH1, PCDHGB6, PCNA, PEX5L,
PIDD1, PIGO, PLD1, PLD2, PMS2P3, POLR2C, POLR2J4, POU4F2, PPARA, PPP5C, PRAMEF11, PRDM9, PSME2, PSME3, PTPRS, QTMAN, RCC1L, REEP2, RPL23A, RPL27, RPL30, RPL32, RPL37, RPL39, RPL41,
RPL7A, RPL9, RPLP0, RPLP1, RPS10, RPS13, RPS14, RPS15A, RPS18, RPS19, RPS20, RPS23, RPS24, RPS27, RPS3, RPS3A, RPS4X, RPS6KA6, RPSA, RRH, S100A6, SCAMP3, SCAND2P, SCARB1, SCLY,
SCMH1, SDS, SEMA4F, SH2B1, SHPK, SIRT4, SLC25A21, SLC25A22, SLC35A1, SLC39A9, SLC5A7, SLC9A3, SMARCD1, SMIM2, SMO, SNX6, SOX2, ST8SIA3, STAP2, STRADA, TADA3, TAF1, TAFAZZIN, TAS2R16, TAS2R8,
TBX5, TCTN3, THTPA, TIMELESS, TLR6, TM9SF2, TMCO6, TMED10, TMEM209, TMPRSS5, TMUB2, TNKS, TOP3A, TPT1, TRAPPC14, TRGV5, TRIT1, TTC31, TTLL4, TUBA8, TUBB1, TYW1, U2AF2, UBOX5, UCP3,
UIMC1, ULBP1, ULK4, UROD, USP21, USP49, VCPIP1, VIPAS39, VPS16, WDR48, WDR83OS, XYLB, XYLT2, ZBTB40, ZFP64, ZFPL1, ZMIZ2, ZMYM6, ZNF197, ZNF235, ZNF287, ZNF384, ZNF480, ZNF79, ZSCAN2
